Organism: Mus musculus (genes given as human orthologs)
Source: ChEA3 benchmark signatures
Content: genes that go down after a single transcription factor is knocked out, knocked down or overexpressed (GEO study)

Genes (337):
PRSS55, ITPRIPL1, AKIRIN1, ADIG, NR1D2, H19, LCN2, CDKN1A, IDH3B, PPP1R3C, SLC36A2, AMPD1, TMEM82, ASPNAT, KCTD13, H6PD, TRIM63, IFI27, APOC1, HSD11B1, PITX3, METTL21C, SLC30A2, AMY1A, SLC9A1,
NAT14, MSRB2, ATF5, TWF2, HACD3, SLC25A17, KLHL38, SLC7A8, OCIAD2, SHLD2, DUSP26, NAPB, EPHX2, PRKAR2B, SLC16A9, NRG4, AHCYL1, ERI2, GPRASP3, INSL6, GABARAPL1, HSPB7, PPP1R1A, CYB5A, RAB15,
PARL, GPX8, OTUB2, SMTNL1, SLC50A1, APOE, LMCD1, PLIN3, EGLN3, TCEA2, GPT2, NACAD, TNFRSF12A, HSPA2, CCDC134, SCN1A, PLA2G12A, MYO1E, DUSP29, SNHG18, TNNC1, ACACA, TRMT61A, DUSP18, CDK5RAP1,
APOA5, THRSP, ITGA5, LYNX1, ZFP36, RGCC, RETREG1, BET1L, ANGPTL4, PLIN5, GLUL, NTF3, FBLN7, ZFYVE21, DDT, LETMD1, FBXO32, SLC25A30, G0S2, SERTAD2, FAM117B, TTR, VAMP8, ELOVL6, CMTM7,
PPM1M, GGH, PCK1, DNMT3L, DENND1A, CHAC1, GDPD5, CSRP3, TSPO, ATP2A2, OPN1MW, MYL3, CHST1, APBB3, MAP3K6, PET100, SAT1, SMOC1, FAH, CTSZ, FAM32A, GADD45G, IDH1, NSMCE3, CIDEA,
SMOX, MRAP, MFGE8, HP, CSTB, ARRDC2, ARHGAP23, GSTM2, ATP1B4, VLDLR, MANEA, TNNI1, HERPUD1, CSRNP1, LTC4S, SLC25A5, ADORA1, SFXN1, FASN, GSTK1, ATP6V0E1, SOX17, TSPAN12, MOCOS, SYNGR3,
MGMT, PLIN2, SETDB2, TSHZ1, RAB6B, SLC25A1, POLN, GCAT, UROS, MIF, CDC40, CLU, SUMO3, RHPN2, APOD, ABHD8, ACER2, HECTD1, COX6A1, THUMPD1, MYBPH, MYOM3, TSPYL4, ZBTB16, DLG5,
RAB27A, GPX1, UCP1, MIA, ASCC1, ANKRD2, NUDT8, ACLY, PANK1, FOXP3, KCNJ2, UCP3, IFI44L, PRKCD, SUN2, HMOX1, FOXK1, CDH13, PYGL, OGFOD2, TMEM45B, RORC, TFCP2L1, WBP1L, FITM2,
FBXO10, MAT1A, LRG1, TNNT1, TXNIP, GADD45A, DDIT4, LRTM1, DHRS4, DGAT2, EHHADH, NAA25, COX18, MOCS1, CDHR3, EGR1, WNT4, HSD17B12, HIP1R, CEBPA, OLFM1, CSAD, GNA13, PRM1, KCNJ11,
ECHDC3, PDE7A, FBXO21, FUOM, CYP2E1, PEG3, DBI, FOXO1, SHROOM1, SDC4, FKBP5, GGNBP1, ZWINT, SLC37A4, PLPP3, NME1, RNF144B, HEBP1, GALNT15, PRR33, SLC43A1, TMCC3, SPR, LRRC8A, LHPP,
AOC3, CIDEC, STXBP2, FBXW5, IGFN1, CD3G, RIT1, SLC38A5, PDP2, GSTA3, ACTC1, CACNG1, PFKFB3, PHLDA1, ANO8, TPM3, MGST1, IGFALS, COX8A, LRRC30, PNPLA3, AWAT2, SRSF5, MT1A, DNAJB9,
COX20, ZRANB2, HACD2, OTOP1, MIGA2, ITPR1, SLC25A22, PIK3CB, TUBA1C, NUDT18, PFKL, IP6K3, CHST8, MYL2, ADIPOQ, ORM1, EIF4EBP1, MAP2K3, USP3, PPP1R15A, PLEKHN1, LMOD2, LMTK1, TTLL7, HSPG2,
ARRDC3, KCNJ12, AACS, SMIM15, AXIN2, AKAP8L, FGFBP1, CSNK1E, BSCL2, ATOSA, SPSB1, TIMM10, SERF1A, ITPK1, SLC25A33, TKT, PIK3R1, PON1, ERC2, AGPAT2, SENP1, TUBA1B, EXOC7, CFD, RASSF4,
MUSTN1, SERINC3, ADRB2, GRAMD1B, DRAM1, CHPF, RBKS, CDS1, CNKSR1, PNMT, COTL1, SLC27A2

Experiment: RORA TRUNCATION MOUSE GSE20646 CREEDSID GENE 2393 DOWN
